# GSE130396 7 V 6 NERATINIB HUMAN

Organism: Homo sapiens
Source: Enrichr library RummaGEO DrugPerturbations 2025
Set type: genes differentially expressed after treatment with a drug or compound
Resource: https://rummageo.com/

Up-regulated or higher (159):
ABCD4, ADORA2A, ADPRH, AKR1B1, AMPD3, APCDD1L, ARFGAP1, ARFRP1, ARL10, ARMCX1, ASS1, ATXN3, BARX1, BID, BIRC3, C5orf46, C6orf58, CCL20, CEBPB, CEBPD, CECR2, CHURC1-FNTB, CLDN4, CLTRN, COX16,
COX7B2, COXFA4L3, CSF3, CTHRC1, CTSS, CXCL1, CXCL2, CXCL3, CXCL8, DAGLB, DCLK3, DLL1, DNAH2, DNPH1, DNTTIP1, DPP4, EBI3, EDARADD, EGFL6, EIF4EBP3, ELMOD1, ELOB, ERG28, ERMN, FAM221A,
FDCSP, FERMT2, FLVCR2, FUOM, GALNT8, GCH1, GDAP1, GPR84, GPX7, HENMT1, HOXB9, HPCAL4, IKBKE, IL11, IL27RA, IP6K3, ITPRID1, KYNU, L3HYPDH, LOX, MAGEA1, MAP3K15, MARK3, MMP9, MOCS3,
MOGAT2, MRGPRX3, MRPS24, MT1X, NFKB2, NFKBIA, NFKBIE, NFKBIZ, NKX2-4, NNMT, NPY, NRDE2, NRXN2, NTN1, ODAM, OSCAR, PEAK3, PGLYRP2, PHACTR1, PI3, PIGH, PMEPA1, PNMA2, POMT2, PRDM5,
PRKCH, PROX2, PTGS2, QNG1, RDH11, RIMKLA, RNASEH2A, RNF144B, RPL22L1, RPL36AL, RPS21, RPS29, SDC4, SHISAL1, SIX6, SLC25A37, SLC2A1, SLC2A6, SLC38A6, SLC39A14, SLC5A9, SLITRK6, SMCO1, SOD2, SPATA4,
SQOR, SRGN, SULF1, SYS1, TAMALIN, TCEAL5, TLE6, TMEM271, TNF, TNFAIP2, TNFAIP3, TNFAIP6, TNIP1, TNIP3, TOX4, TPRA1, TPT1, TRAF1, UBASH3A, VIPAS39, WARS1, WDR1, WDR25, WFDC2, WFDC3,
YWHAB, ZC3H12A, ZC3H12D, ZGPAT, ZNF114, ZNF410, ZNF660, ZNF688, ZNF853

Down-regulated or lower (203):
CTTNBP2, VCX, ARHGAP18, TCF7L1, LPGAT1, DCC, RERE, KIF2B, BRINP1, CAMK2N1, DVL1, PLCH1, GABRA1, ABCC9, ZNF488, CLEC14A, GET1-SH3BGR, MAP10, GSTA2, LAMA1, PRXL2B, ZBTB41, HBE1, SLC35D4, BPIFA2,
GABRA6, SEPTIN3, POU3F4, RCOR3, TGIF2LX, SSTR1, ADORA1, ZNF397, ANKRD29, CTAGE8, CDH26, PLIN2, AP1S2, RUNDC3B, NBPF3, CCDC3, MORN1, MALRD1, TMPRSS15, CHODL, PTPRD, PIAS4, IARS2, NBPF10, PLEKHG5,
GPR174, HSDL1, PRDM13, GAGE10, DYRK3, ARHGAP6, ACACA, VAT1L, DCAF12L1, TDRP, ARHGAP44, NOS1AP, IFT88, CEP104, NEK7, SSX3, SLITRK2, PRR20E, ARHGEF5, XKR5, CDO1, CAMK1D, PPP1R12B, MTHFSD, ITM2A,
CCSAP, SEMA3F, TFF2, PLXDC2, USP48, SSX1, OR51B4, CT55, ANOS1, ZNF135, IRX1, GAGE1, PXDN, LRATD1, NRG1, REG1A, TAS1R1, BROX, ATP6V1G3, HYDIN, EHBP1L1, SGCZ, EBF3, FAM110C, ABCA13,
MYO5B, KLK1, SPA17, S100A5, STXBP6, SH3BP5, MYZAP, KIAA1671, PUSL1, EZHIP, PTCH1, GRID2, GAGE2E, ZNF532, GNB1, DENND1B, PDE8A, FLOT2, SSX2B, GAGE2A, ASTN1, UBE4B, PLAAT1, BPTF, CLSTN2,
RAMP2, CD33, GNAL, HP1BP3, NBPF14, PHLPP2, KLHL35, GAGE12E, OR51B5, ADAMTS19, SLC6A11, PCDHGA12, HBG2, EIF4G3, GPR153, DAB2IP, RAVER2, AREG, EPHB4, ATF7-NPFF, DLGAP1, CROCC, PRSS55, INTS11, ANKS6,
CHSY3, FBXO9, CSPG4, TMEM183A, DDC, KCNJ8, PCDH17, CAMK2G, FOXP1, C21orf91, TTLL10, PDPK1, KIF1B, ARHGAP29, AKR7A2, SLC27A6, AUTS2, ZFPM2, PHLPP1, EEIG2, MAP3K21, FAM184A, TENM1, CEP170, PTPN14,
KRTAP19-5, PIK3CA, OR51B2, ZBTB7A, ESYT3, SEMA6B, ARHGEF4, PREX1, ZNF716, ELAVL2, PRKG2, CAMTA1, SSX2, GABRG1, IGSF9, CFTR, ABCB1, FGD1, C1orf226, TMTC1, PCDH11X, FGFRL1, CDK11B, ZCCHC14, NXF2B,
NBEAL2, NRP1, NLGN1

Study: GSE130396
